Organism: Homo sapiens
Source: Harmonizome dataset Tahoe Therapeutics Tahoe 100M Perturbation Atlas
Set type: drug perturbation
Association: gene-drug perturbation associations by differential expression of gene following drug perturbation
Measurement: gene expression by RNA-seq

Increased expression (100):
SPARC, NAMPT, FN1, UGCG, SOD2, ELL2, HSP90AB1, ZNF292, HIF1A, PABPC1, RB1CC1, ATP13A3, ITGB1, FNDC3B, OGA, GOLGA4, NPM1, ERO1A, UBA6, EIF1, SPAG9, TENT5A, ARRDC3, PCBP2, P4HA1,
RTN4, ANLN, MXI1, TSC22D2, MATR3, CCNL1, SERPINE1, RBPJ, RPS6, TOP2A, RBM39, NUCKS1, EEF2, HELZ, WTAP, WDFY1, PTBP3, PHIP, NT5C2, EEF1A1, POTEF, FHIP1A, MYH9, DSTN, USP9X,
TXNIP, DIAPH3, NAP1L1, HSPD1, PGK1, SRGN, SNX9, B2M, PNISR, HNRNPU, RPS4X, ANXA2, NPEPPS, RPL23, ARL5B, FXR1, LAMP2, RPLP0, SERINC1, BCLAF1, RLF, MSN, ESYT2, SFTPA2, POLR2A,
ANXA5, TMEM123, TFG, STAT1, JMJD1C, EDIL3, LCORL, DEK, NUP153, CKAP5, MARCHF6, NEK7, UBE2H, MAP3K2, YWHAZ, RICTOR, EGLN1, PRKDC, GPRC5A, DENND4C, CSDE1, EZR, HNRNPA1, BHLHE40, KLF6

Decreased expression (100):
FRMD4A, IQCJ-SCHIP1, GLIS3, HMGA2, COL6A3, KCNMA1, AGAP1, MAGI2, CDH13, IGFBP3, AKAP12, IMMP2L, INTS6, EXT1, NAV1, VCL, HDAC9, PDE10A, ZSWIM6, TANC2, GRIN2A, DST, PAPPA, CD44, BICC1,
TNS3, EGFR, SDK1, DIAPH2, COL5A1, NHS, RAI14, TMEM132D, ABCA1, PTPRK, ATXN1, FRMPD4, ASPH, ZMYND8, IER3, HSPA5, AFF3, FAM20C, ADAM12, SLC35F3, GBE1, TRIO, RAD51B, MACF1, HLA-B,
SQSTM1, EFNA5, EPAS1, KYNU, PSD3, NABP1, RNF213, IL1RAPL1, FBXL7, SAMD3, ZBTB20, ITGA3, SOX5, NCKAP5, PITPNC1, ZHX2, TMSB10, TPT1, EHBP1, SEPTIN9, VEGFA, MAML2, C3, ZCCHC7, AHNAK,
JARID2, TENM2, ATRX, CLMP, WFDC10B, LAMC1, SVIL, CTSD, COL6A2, TPM1, GNB1, FBXO11, GOLGB1, UBE2E2, PALLD, SIPA1L1, PRKCA, BNC2, MLPH, ARID1B, ARHGAP22, RBMS3, ITGA2, HSP90B1, PRKG1

Gene set: Entecavir (monohydrate)_SNU-423
Entecavir (monohydrate) perturbation in SNU-423 cell line (Tahoe Therapeutics)
